Set: CRCGN012_HEPG2_24H:J04
Species: Homo sapiens
Database: Harmonizome dataset Carcinogenome Chemical Perturbation Carcinogenicity Signatures
Description: trisodium 5-oxo-1-(4-sulfonatophenyl)-4-[(e)-(4-sulfonatophenyl)diazenyl]-2,5-dihydro-1h-pyrazole-3-carboxylate 2.57 um perturbation at 24 h in HEPG2 (Carcinogenome)
Set type: small molecule perturbation
Association: gene-small molecule perturbation associations by differential expression of gene following small molecule perturbation
Measurement: gene expression by L1000 assay

Increased expression (29):
P4HTM, CHN1, CCL2, ABCC5, NUDT9, MLLT11, CEBPD, CRTAP, MCOLN1, PLCB3, ATP11B, LCN2, GNAI1, STK10, E2F2, AMDHD2, HOXA10, NOSIP, CIAO3, GSTZ1, PPP2R5E, CSK, MYLK, COL9A1, NR1H2,
S100A2, IMPDH2, VAX2, KIF14

Decreased expression (22):
- DNAJA3 (DnaJ heat shock protein family (Hsp40) member A3)
- IARS2 (isoleucyl-tRNA synthetase 2, mitochondrial)
- KDM3A (lysine demethylase 3A)
- CD320 (CD320 molecule)
- THAP11 (THAP domain containing 11)
- CNDP2 (carnosine dipeptidase 2)
- LDHD (lactate dehydrogenase D)
- FBXL12 (F-box and leucine rich repeat protein 12)
- HERPUD1 (homocysteine inducible ER protein with ubiquitin like domain 1)
- SNX11 (sorting nexin 11)
- EIF5 (eukaryotic translation initiation factor 5)
- TARBP1 (tRNA guanosine 2 -O-methyltransferase TARBP1)
- LSM5 (LSM5 homolog, U6 small nuclear RNA and mRNA degradation associated)
- ITFG1 (integrin alpha FG-GAP repeat containing 1)
- EGF (epidermal growth factor)
- MAP7 (microtubule associated protein 7)
- ST6GALNAC2 (ST6 N-acetylgalactosaminide alpha-2,6-sialyltransferase 2)
- PTPRK (protein tyrosine phosphatase receptor type K)
- NT5DC2 (5'-nucleotidase domain containing 2)
- CHMP4B (charged multivesicular body protein 4B)
- POLR2I (RNA polymerase II subunit I)
- CCNB1 (cyclin B1)
